Organism: Homo sapiens
Source: Harmonizome dataset CMAP Signatures of Differentially Expressed Genes for Small Molecules
Set type: small molecule perturbation
Association: gene-small molecule associations by differential expression of gene following small molecule perturbation
Measurement: gene expression by microarray

Increased expression (99):
- SNAP25 (synaptosome associated protein 25)
- CFAP410 (cilia and flagella associated protein 410)
- NPY6RP (neuropeptide Y receptor Y6, pseudogene)
- DAPK1 (death associated protein kinase 1)
- INO80B (INO80 complex subunit B)
- POFUT1 (protein O-fucosyltransferase 1)
- GPER1 (G protein-coupled estrogen receptor 1)
- DDX17 (DEAD-box helicase 17)
- HEY2 (hes related family bHLH transcription factor with YRPW motif 2)
- SCN4A (sodium voltage-gated channel alpha subunit 4)
- GLT8D2 (glycosyltransferase 8 domain containing 2)
- ATAD5 (ATPase family AAA domain containing 5)
- MEG3 (maternally expressed 3)
- MAB21L1 (mab-21 like 1)
- GREB1L (GREB1 like retinoic acid receptor coactivator)
- CHRNB3 (cholinergic receptor nicotinic beta 3 subunit)
- CD47 (CD47 molecule)
- RHBG (Rh family B glycoprotein)
- LCOR (ligand dependent nuclear receptor corepressor)
- TGM2 (transglutaminase 2)
- BHMT2 (betaine--homocysteine S-methyltransferase 2)
- GPLD1 (glycosylphosphatidylinositol specific phospholipase D1)
- ACBD4 (acyl-CoA binding domain containing 4)
- ACKR5 (atypical chemokine receptor 5)
- DPP4 (dipeptidyl peptidase 4)
- NOX1 (NADPH oxidase 1)
- VPS37A (VPS37A subunit of ESCRT-I)
- PTHLH (parathyroid hormone like hormone)
- SNHG14 (small nucleolar RNA host gene 14)
- CAV2 (caveolin 2)
- SLC24A1 (solute carrier family 24 member 1)
- LY6G6C (lymphocyte antigen 6 family member G6C)
- SDHD (succinate dehydrogenase complex subunit D)
- ZFP36L1 (ZFP36 like 1 zinc finger CCCH-type)
- AKAP1 (A-kinase anchoring protein 1)
- PDE4DIP (phosphodiesterase 4D interacting protein)
- SIGLEC7 (sialic acid binding Ig like lectin 7)
- N4BP2L2-IT2 (N4BPL2 intronic transcript 2)
- SFRP4 (secreted frizzled related protein 4)
- CCR5 (C-C motif chemokine receptor 5)
- TRPM2 (transient receptor potential cation channel subfamily M member 2)
- GDPD2 (glycerophosphodiester phosphodiesterase domain containing 2)
- FASLG (Fas ligand)
- VAV2 (vav guanine nucleotide exchange factor 2)
- DGCR5 (DiGeorge syndrome critical region gene 5)
- PKD1L1-AS1 (PKD1L1 antisense RNA 1)
- TNFRSF25 (TNF receptor superfamily member 25)
- SCN11A (sodium voltage-gated channel alpha subunit 11)
- FRMD4B (FERM domain containing 4B)
- FLRT2 (fibronectin leucine rich transmembrane protein 2)
- STAB1 (stabilin 1)
- TEP1 (telomerase associated protein 1)
- RERE (arginine-glutamic acid dipeptide repeats)
- PDLIM3 (PDZ and LIM domain 3)
- ELOVL5 (ELOVL fatty acid elongase 5)
- CDH6 (cadherin 6)
- LAMA4 (laminin subunit alpha 4)
- HMGN5 (high mobility group nucleosome binding domain 5)
- PLEK (pleckstrin)
- OR2W1 (olfactory receptor family 2 subfamily W member 1)
- CTTN (cortactin)
- LTBP4 (latent transforming growth factor beta binding protein 4)
- PACC1 (proton activated chloride channel 1)
- CCL22 (C-C motif chemokine ligand 22)
- ZFP36L2 (ZFP36 like 2 zinc finger CCCH-type)
- BIRC7 (baculoviral IAP repeat containing 7)
- SEC24D (SEC24 homolog D, COPII component)
- PDE6B (phosphodiesterase 6B)
- APC (APC regulator of Wnt signaling pathway)
- XYLB (xylulokinase)
- SLC14A2 (solute carrier family 14 member 2)
- PCDHGB5 (protocadherin gamma subfamily B, 5)
- MAF (MAF bZIP transcription factor)
- ODAD2 (outer dynein arm docking complex subunit 2)
- RGS14 (regulator of G protein signaling 14)
- GYPB (glycophorin B (MNS blood group))
- SPART (spartin)
- PNPLA3 (patatin like domain 3, 1-acylglycerol-3-phosphate O-acyltransferase)
- FGF5 (fibroblast growth factor 5)
- CNOT2 (CCR4-NOT transcription complex subunit 2)
- HSD17B2 (hydroxysteroid 17-beta dehydrogenase 2)
- PRUNE2 (prune homolog 2 with BCH domain)
- MBNL2 (muscleblind like splicing regulator 2)
- CREM (cAMP responsive element modulator)
- EPOR (erythropoietin receptor)
- ELL (elongation factor for RNA polymerase II)
- HYAL1 (hyaluronidase 1)
- RIN3 (Ras and Rab interactor 3)
- SULT4A1 (sulfotransferase family 4A member 1)
- VPS41 (VPS41 subunit of HOPS complex)
- HDAC11 (histone deacetylase 11)
- RUNX1 (RUNX family transcription factor 1)
- MZF1 (myeloid zinc finger 1)
- SFTPB (surfactant protein B)
- CRYBG2 (crystallin beta-gamma domain containing 2)
- AIF1 (allograft inflammatory factor 1)
- PALM (paralemmin)
- SYDE1 (synapse defective Rho GTPase activating protein 1)
- ARVCF (ARVCF delta catenin family member)

Decreased expression (100):
- ABHD18 (abhydrolase domain containing 18)
- ALPK1 (alpha kinase 1)
- APOC1 (apolipoprotein C1)
- ARHGAP4 (Rho GTPase activating protein 4)
- ATP8B2 (ATPase phospholipid transporting 8B2)
- B3GNT3 (UDP-GlcNAc:betaGal beta-1,3-N-acetylglucosaminyltransferase 3)
- BBC3 (BCL2 binding component 3)
- BGLAP (bone gamma-carboxyglutamate protein)
- C11orf21 (chromosome 11 open reading frame 21)
- CACNA2D2 (calcium voltage-gated channel auxiliary subunit alpha2delta 2)
- CAMK4 (calcium/calmodulin dependent protein kinase IV)
- CAPG (capping actin protein, gelsolin like)
- CBL (Cbl proto-oncogene)
- CBX4 (chromobox 4)
- CCDC134 (coiled-coil domain containing 134)
- CDHR2 (cadherin related family member 2)
- CIC (capicua transcriptional repressor)
- CILP (cartilage intermediate layer protein)
- CLIP4 (CAP-Gly domain containing linker protein family member 4)
- CLSTN2 (calsyntenin 2)
- DUSP9 (dual specificity phosphatase 9)
- DVL1 (dishevelled segment polarity protein 1)
- DYRK3 (dual specificity tyrosine phosphorylation regulated kinase 3)
- ELP6 (elongator acetyltransferase complex subunit 6)
- EPB41L5 (erythrocyte membrane protein band 4.1 like 5)
- FAM76A (family with sequence similarity 76 member A)
- FBXL2 (F-box and leucine rich repeat protein 2)
- FBXO2 (F-box protein 2)
- FFAR2 (free fatty acid receptor 2)
- FGD1 (FYVE, RhoGEF and PH domain containing 1)
- FHIP2B (FHF complex subunit HOOK interacting protein 2B)
- FMOD (fibromodulin)
- GABRB2 (gamma-aminobutyric acid type A receptor subunit beta2)
- GABRR2 (gamma-aminobutyric acid type A receptor subunit rho2)
- GAS2 (growth arrest specific 2)
- GEM (GTP binding protein overexpressed in skeletal muscle)
- GLRA1 (glycine receptor alpha 1)
- GNG13 (G protein subunit gamma 13)
- GTF2A1 (general transcription factor IIA subunit 1)
- GTF2F2 (general transcription factor IIF subunit 2)
- GUSBP3 (GUSB pseudogene 3)
- HOXA4 (homeobox A4)
- HSD17B14 (hydroxysteroid 17-beta dehydrogenase 14)
- INO80D (INO80 complex subunit D)
- IREB2 (iron responsive element binding protein 2)
- KCTD17 (potassium channel tetramerization domain containing 17)
- KDM8 (lysine demethylase 8 (putative))
- KIF13A (kinesin family member 13A)
- KIF13B (kinesin family member 13B)
- KREMEN2 (kringle containing transmembrane protein 2)
- LAMB3 (laminin subunit beta 3)
- LARP6 (La ribonucleoprotein 6, translational regulator)
- LIME1 (Lck interacting transmembrane adaptor 1)
- LINC01587 (long independently transcribed non-coding RNA 1587)
- MALL (mal, T cell differentiation protein like)
- MANBA (mannosidase beta)
- MTCP1 (mature T cell proliferation 1)
- NFKBIB (NFKB inhibitor beta)
- NOL10 (nucleolar protein 10)
- NPIPB15 (nuclear pore complex interacting protein family member B15)
- NRSN2 (neurensin 2)
- OPA3 (outer mitochondrial membrane lipid metabolism regulator OPA3)
- PARG (poly(ADP-ribose) glycohydrolase)
- PGGHG (protein-glucosylgalactosylhydroxylysine glucosidase)
- PLA2G15 (phospholipase A2 group XV)
- PLA2G4C (phospholipase A2 group IVC)
- PLAC1 (placenta associated 1)
- PLD3 (phospholipase D family member 3)
- PLTP (phospholipid transfer protein)
- PRDM16 (PR/SET domain 16)
- PTPRU (protein tyrosine phosphatase receptor type U)
- RCAN3 (regulator of calcineurin 3)
- RCBTB2 (RCC1 and BTB domain containing protein 2)
- RFPL1S (RFPL1 antisense RNA 1)
- ROBO3 (roundabout guidance receptor 3)
- RPL23AP32 (ribosomal protein L23a pseudogene 32)
- SAYSD1 (SAYSVFN motif domain containing 1)
- SCD5 (stearoyl-CoA desaturase 5)
- SCGB2A2 (secretoglobin family 2A member 2)
- SERPINE2 (serpin family E member 2)
- SH3TC1 (SH3 domain and tetratricopeptide repeats 1)
- SLC30A3 (solute carrier family 30 member 3)
- SLC47A1 (solute carrier family 47 member 1)
- SLC5A5 (solute carrier family 5 member 5)
- SPACA9 (sperm acrosome associated 9)
- SPON2 (spondin 2)
- SRD5A3 (steroid 5 alpha-reductase 3)
- STIM1 (stromal interaction molecule 1)
- TBC1D2 (TBC1 domain family member 2)
- TBKBP1 (TBK1 binding protein 1)
- TBX19 (T-box transcription factor 19)
- THBS3 (thrombospondin 3)
- THRAP3 (thyroid hormone receptor associated protein 3)
- TLN1 (talin 1)
- TMEM8B (transmembrane protein 8B)
- TPK1 (thiamin pyrophosphokinase 1)
- TRDMT1 (tRNA aspartic acid methyltransferase 1)
- TRMT44 (tRNA methyltransferase 44 homolog)
- WDR91 (WD repeat domain 91)
- ZNF76 (zinc finger protein 76)

Set: pentoxifylline-2290
